# LJP005 MCF10A 24H-PF-431396-0.37

Organism: Homo sapiens
Source: Enrichr library LINCS L1000 Chem Pert
Set type: genes differentially expressed after treatment with a drug or compound
Resource: https://clue.io/

Up-regulated or higher (91):
ADM, AKR1B10, ANXA4, AQP3, ARMCX1, BCL6, CAPN1, CD24, CDH1, CDH3, CDKN1A, CEACAM1, CEACAM5, CEACAM6, CFB, CFLAR, CTSD, CXCR4, CYP4B1, DCN, DNAJB9, EMP2, FGB, FRZB, GDPD5,
GJA1, GPRC5A, GRIA2, H2AC6, H2BC12, H2BC12L, H2BC5, HCAR3, HILPDA, HLA-E, HPGD, ID2, IER5, IFI27, IFI6, IFIT1, IFIT3, IFITM1, IGL, IL1RN, INAVA, ISG15, KLK10, KRT13, KRT16,
KRT8, LGALS3BP, LXN, LYPD3, MUC1, MX1, MXRA5, MYL9, OAS1, P4HTM, PAPSS2, PI3, PLN, PPL, PPP1R3C, PRR15L, PYCARD, RAB11FIP1, RARRES2, RGS1, S100A14, S100A7, S100A8, S100A9, SEL1L3,
SERPINB3, SLC6A14, SPINT1, SPRR1B, STOM, STS, SULF1, TACSTD2, TCF4, TFAP2A, TPM1, TRIM22, TRIM29, TSC22D3, TTC39A, XIST

Down-regulated or lower (40):
- IGFBP2 (insulin like growth factor binding protein 2)
- ASF1A (anti-silencing function 1A histone chaperone)
- ATP1B1 (ATPase Na+/K+ transporting subunit beta 1)
- DUSP6 (dual specificity phosphatase 6)
- FAM171A1 (family with sequence similarity 171 member A1)
- PCDH9 (protocadherin 9)
- LGR5 (leucine rich repeat containing G protein-coupled receptor 5)
- DBF4 (DBF4-CDC7 kinase regulatory subunit)
- TBC1D4 (TBC1 domain family member 4)
- AK1 (adenylate kinase 1)
- PTX3 (pentraxin 3)
- SERPINE2 (serpin family E member 2)
- TRAF3 (TNF receptor associated factor 3)
- TRIB2 (tribbles pseudokinase 2)
- QDPR (quinoid dihydropteridine reductase)
- EFNB2 (ephrin B2)
- MAPK13 (mitogen-activated protein kinase 13)
- CHPT1 (choline phosphotransferase 1)
- SACS (sacsin molecular chaperone)
- ECI2 (enoyl-CoA delta isomerase 2)
- H4C3 (H4 clustered histone 3)
- MAP7 (microtubule associated protein 7)
- TARBP1 (tRNA guanosine 2 -O-methyltransferase TARBP1)
- POLE2 (DNA polymerase epsilon 2, accessory subunit)
- EIF5 (eukaryotic translation initiation factor 5)
- FOSL1 (FOS like 1, AP-1 transcription factor subunit)
- NAV3 (neuron navigator 3)
- NRP1 (neuropilin 1)
- NPY (neuropeptide Y)
- RAD23B (RAD23 nucleotide excision repair protein B)
- PARP2 (poly(ADP-ribose) polymerase 2)
- ITM2A (integral membrane protein 2A)
- ETS1 (ETS proto-oncogene 1, transcription factor)
- MLF1 (myeloid leukemia factor 1)
- ODC1 (ornithine decarboxylase 1)
- HMGA2 (high mobility group AT-hook 2)
- KRR1 (KRR1 small subunit processome component)
- LMO4 (LIM domain only 4)
- TIPIN (TIMELESS interacting protein)
- PEG3 (paternally expressed 3)
